NHEJ1
Homo sapiens, Enrichr library LINCS L1000 CRISPR KO Consensus Sigs

Set type: genes differentially expressed after knockdown, knockout, mutation or overexpression of the named gene
Resource: https://maayanlab.cloud/sigcom-lincs/#/Download

Up-regulated or higher (244):
EPCAM, YBX3, SLC19A1, CXADR, NAA15, HSPB8, MYH11, FAM13A, ZDHHC11, MPRIP, PTPRM, ZNF512B, DCLK1, NOP2, HNRNPDL, TPSAB1, CXCL1, NKG7, SETBP1, PRPF8, MICAL1, KDR, CSGALNACT1, PILRB, G6PD,
KRT16, PPL, ACACA, FLNA, NPIPB3, CXCL5, TGM2, KIDINS220, EIF3B, IGHMBP2, ABCC3, DGKD, PLCB4, SFTPB, FASN, NBEA, ATP6AP1, GALNT14, ANXA3, MID1, MCOLN1, CEACAM6, SRRT, TARDBP, MAGEA6,
KRT6A, FUS, BCLAF1, RMND5A, ESF1, PLPP1, PMP22, CHTOP, CACNA1D, APOD, MYO5C, MTUS1, COG7, UNC13B, NCOR2, SMARCC2, TIMM17B, DEGS1, PROS1, RRBP1, STXBP2, SPOCK1, NBPF10, FAM193A, SFTPA2,
KANK2, LRP5, TACSTD2, ADGRF5, TTC28, DLC1, GPX3, CXCL9, TBC1D8, ASB9, SLC22A1, ADAMTS1, GUCY1A1, KRT7, RAPGEF5, CLDN1, HNRNPM, KCNK3, BASP1, FCN3, COL4A5, ZNF638, GOLGA8A, ANKRD17, RGS5,
NXF1, SYNGR3, VWF, DAPK1, RNF167, RBL2, MSMB, ARID1A, COCH, NPIPA1, TJP2, CCNL2, CALML5, TENT5A, PUF60, KIF14, OXA1L, MAP3K4, CYP24A1, AKR1B10, SLIT2, IRAK1, CYP4B1, AQP3, GRWD1,
NFIB, SEMA4C, CTSC, APOLD1, CUX1, CCL19, MAGED1, KRT17, ATP8A1, ADARB1, SLC25A6, UBR4, AGR2, ATF7IP, SNRNP70, SLCO1B3, LAMA5, AOC3, SIK1, HMGN3, SNRNP200, SETD5, AKR1B1, TACC2, STX16,
L1CAM, GZMA, SLC23A2, UBE2G2, KAZN, INPP5A, ABCC1, ADGRG6, POLR3E, RRAGA, CRISPLD2, SVIL, FGF13, AKAP8L, ALDH3A2, MET, DYNC1H1, TCIM, AKR1C2, PROCR, MAGEB2, UCKL1, AKR1C1, AOPEP, FOSB,
GNAS, VCP, ALDH1A1, RPN2, NR2F2, MAGEA12, MPHOSPH9, SMC1A, RBM26, ELOVL4, FN1, PTGER4, RBPMS, CYTH1, TCTA, NOTCH2NLA, LGR5, SPEN, RERE, NAA16, LPCAT1, PAN2, KANK1, PRKCZ, KLF4,
ALDH3A1, BCAP31, PNN, PPM1H, DPT, PLXNA1, SRRM2, ODC1, NDNF, DST, RELN, TNFAIP2, PDE4D, MAGEA3, GNA11, SF3B2, CDIPT, KLK2, OTUD3, CCN3, GTF3C2, REV3L, PNISR, KYNU, RRS1,
CRTC3, NXN, COL4A6, LARP4, SCGB1A1, MAP7, KDM6A, ADGRE5, DVL1, C7, MICALL1, LIMCH1, ST3GAL5, DUS1L, BCHE, PDE10A, GAPDH, SFTPC, CS

Down-regulated or lower (246):
ZDHHC6, AIDA, GPX1, GLIPR1, ARL3, LIPA, ADAM19, CAPG, PADI2, CEMIP, TIMM9, COL5A2, CDC20, MMP9, LGALS4, PRKAR2B, SLC2A5, MS4A12, CYTIP, BLNK, OLFML3, CD59, MXI1, MT1H, PTX3,
RAP2A, SST, APOC2, SCGB1D2, CFI, LST1, TIMM22, ARMCX1, RBP1, LYRM4, HSD11B2, IFITM1, SPON1, ETFA, PCK1, SATB2, OPTN, TRIM22, NDUFB5, CA12, PDGFRA, SCGB2A1, ANXA1, KCNN1, TXNIP,
SSBP2, ESR1, CHI3L1, ISG20, SRPX2, CDK14, GBP2, EVI2A, LXN, RECK, PHYH, CD177, PLAUR, MT1G, BAMBI, TPST2, SERPINA5, CCK, CCNA1, CEACAM7, CDCA4, GALNT10, WBP1L, GRAMD2B, PFKFB3,
LEFTY1, SFRP1, CRABP1, SLC2A10, ASS1, IGFBP5, SFXN1, LGALS3, GFAP, ALB, CTSD, ACOX2, SAMSN1, LPXN, CLDN8, THBS1, TGIF1, MT1F, CTSZ, RBM34, LRRC17, TNNT1, MT2A, STX8, CRABP2,
NAT1, ZFP36L1, MAFF, EAPP, CLDND1, KRT19, CD52, APOBEC3G, CKS2, GJA1, MDK, P2RX5, COMMD8, DNAJB9, JCHAIN, SPINK1, PIK3IP1, RGS10, METRN, GPA33, THEMIS2, VTCN1, RASGRP1, SLC30A1, CA2,
ACOT13, GSTM3, MUC2, DNALI1, SCRG1, MCUR1, MT1HL1, PHLDA1, MT3, CYP17A1, TM4SF4, PSMB3, SFRP4, RUBCNL, MFAP3L, RAB13, KRT20, SERPINA3, PEG3, CYBA, ARMCX2, HMGCR, ZNF277, SERPINE2, ADM,
CXCL12, EGR3, PITPNC1, RSL24D1, IFI16, PYCARD, DAXX, VCAN, MT1E, CAPZA2, PCOLCE, TCL1A, MME, GBE1, FXYD3, EIF5A, SPINK4, IGFBP2, EPS8L3, UROD, TMEM14B, KRT23, HNMT, TRPS1, SLC26A3,
PF4, ANPEP, DDAH2, LY96, AK5, KLF10, BEX4, TFF1, CAMK2N1, STN1, LTF, SCG2, ZG16, BANK1, GPR137B, PPBP, SNAI2, FTH1, PLSCR4, CXCL8, MAT2B, AK4, TSPAN5, PDCD4, ARL4C,
THBS2, ITM2C, TXNDC9, TWF1, MT1X, TF, LPL, PMP2, SERPINB1, HIGD1A, FGF1, HTRA1, F3, LBP, PDCD10, AOC1, MRPS18A, SCGB2A2, ASCL1, PLAAT4, BEX1, CLCA1, DLK1, CLCA4, FEZ1,
DIRAS3, RIOK3, PLP1, GSTO1, TRIM8, ID4, RTN2, CNN3, FST, SIRT3, PID1, VWA5A, ATP6V1D, NT5E, CLC, RGS4, TMEM158, LTB, CHL1, DOK5, HOXB6
